CPC006 SKM1 6H-4-demethoxydaunorubicin hydrochloride (65)-0.08
Homo sapiens, Enrichr library LINCS L1000 Chem Pert

Set type: genes differentially expressed after treatment with a drug or compound
Resource: https://clue.io/

Up-regulated or higher (66):
AAK1, AASS, ABHD4, ACO2, ADAMTS8, ADH5, ALDH18A1, ANO10, APOOL, ARID5B, ASS1, BAG4, C1orf54, CACNG4, CACNG5, CALU, CASKIN2, CASP1, CCDC6, CCL17, CDC20, CDHR1, CEP68, CLDN7, CLU,
CNPPD1, COPS8, COPZ2, DCAF11, DLEC1, DNTTIP2, DUSP3, EDA, EDEM2, EEF1D, EIF4B, ENSA, ERC2-IT1, FASTKD2, FOXG1, GRK6, GUF1, HEY1, HOMER2, HUS1, JPT2, KCND2, KLHDC8A, LINC00588, LPGAT1,
MIA2, MLN, MYDGF, NOP14-AS1, NOX4, PGM5, PNOC, POLR1C, RAP1GAP, RNH1, SMC1A, SNHG20, STX1A, SYK, TLL2, ZNF132

Down-regulated or lower (99):
- DMWD (DM1 locus, WD repeat containing)
- ZNF783 (zinc finger protein 783)
- CLPP (caseinolytic mitochondrial matrix peptidase proteolytic subunit)
- DTNA (dystrobrevin alpha)
- ZNF79 (zinc finger protein 79)
- KCNH4 (potassium voltage-gated channel subfamily H member 4)
- COL8A1 (collagen type VIII alpha 1 chain)
- AOAH (acyloxyacyl hydrolase)
- FUBP1 (far upstream element binding protein 1)
- CCDC25 (coiled-coil domain containing 25)
- HHEX (hematopoietically expressed homeobox)
- EPOR (erythropoietin receptor)
- SRC (SRC proto-oncogene, non-receptor tyrosine kinase)
- APBA1 (amyloid beta precursor protein binding family A member 1)
- FAM53B (family with sequence similarity 53 member B)
- EIF5A (eukaryotic translation initiation factor 5A)
- ZSCAN16 (zinc finger and SCAN domain containing 16)
- ARIH1 (ariadne RBR E3 ubiquitin protein ligase 1)
- ATF2 (activating transcription factor 2)
- MAU2 (MAU2 sister chromatid cohesion factor)
- LOC100499177
- NPHS2 (NPHS2 stomatin family member, podocin)
- NFX1 (nuclear transcription factor, X-box binding 1)
- ARHGAP33 (Rho GTPase activating protein 33)
- CYP51A1 (cytochrome P450 family 51 subfamily A member 1)
- EIF4A1 (eukaryotic translation initiation factor 4A1)
- ARHGDIB (Rho GDP dissociation inhibitor beta)
- BMP10 (bone morphogenetic protein 10)
- CYTH1 (cytohesin 1)
- DAXX (death domain associated protein)
- LBP (lipopolysaccharide binding protein)
- KHDRBS3 (KH RNA binding domain containing, signal transduction associated 3)
- ZZEF1 (zinc finger ZZ-type and EF-hand domain containing 1)
- CLDN15 (claudin 15)
- SOS2 (SOS Ras/Rho guanine nucleotide exchange factor 2)
- GATA3 (GATA binding protein 3)
- ICAM3 (intercellular adhesion molecule 3)
- COA1 (cytochrome c oxidase assembly factor 1)
- NPM3 (nucleophosmin/nucleoplasmin 3)
- ZNHIT6 (zinc finger HIT-type containing 6)
- DPYD (dihydropyrimidine dehydrogenase)
- PVRIG (PVR related immunoglobulin domain containing)
- ASPN (asporin)
- ZNF787 (zinc finger protein 787)
- ZSCAN12 (zinc finger and SCAN domain containing 12)
- PRUNE1 (prune exopolyphosphatase 1)
- BAD (BCL2 associated agonist of cell death)
- CASP6 (caspase 6)
- ATP5MJ (ATP synthase membrane subunit j)
- BTN3A1 (butyrophilin subfamily 3 member A1)
- RBFOX1 (RNA binding fox-1 homolog 1)
- ASMT (acetylserotonin O-methyltransferase)
- SLC30A10 (solute carrier family 30 member 10)
- PPP1R14B (protein phosphatase 1 regulatory inhibitor subunit 14B)
- GFAP (glial fibrillary acidic protein)
- ZYX (zyxin)
- NPHS1 (NPHS1 adhesion molecule, nephrin)
- GZMB (granzyme B)
- GALR2 (galanin receptor 2)
- OXCT1 (3-oxoacid CoA-transferase 1)
- C1orf35 (chromosome 1 open reading frame 35)
- KAT7 (lysine acetyltransferase 7)
- PODNL1 (podocan like 1)
- ERG (ETS transcription factor ERG)
- RIMS2 (regulating synaptic membrane exocytosis 2)
- EHMT1 (euchromatic histone lysine methyltransferase 1)
- GNG5 (G protein subunit gamma 5)
- NQO2 (N-ribosyldihydronicotinamide:quinone dehydrogenase 2)
- APBB2 (amyloid beta precursor protein binding family B member 2)
- SMNDC1 (survival motor neuron domain containing 1)
- NPRL3 (NPR3 like, GATOR1 complex subunit)
- GOSR1 (golgi SNAP receptor complex member 1)
- TCEA2 (transcription elongation factor A2)
- KIAA0319L (KIAA0319 like)
- QTGAL (queuosine-tRNA galactosyltransferase)
- CHRNA6 (cholinergic receptor nicotinic alpha 6 subunit)
- ZNHIT2 (zinc finger HIT-type containing 2)
- IGF2R (insulin like growth factor 2 receptor)
- PRY (PTPN13 like Y-linked)
- BRAP (BRCA1 associated protein)
- SPINK2 (serine peptidase inhibitor Kazal type 2)
- AZGP1 (alpha-2-glycoprotein 1, zinc-binding)
- LIMCH1 (LIM and calponin homology domains 1)
- ZNHIT3 (zinc finger HIT-type containing 3)
- CFAP410 (cilia and flagella associated protein 410)
- HPGDS (hematopoietic prostaglandin D synthase)
- ADAMTS8 (ADAM metallopeptidase with thrombospondin type 1 motif 8)
- KLHL26 (kelch like family member 26)
- CLEC7A (C-type lectin domain containing 7A)
- HBB (hemoglobin subunit beta)
- NPM1 (nucleophosmin 1)
- SPEN (spen family transcriptional repressor)
- DPYSL4 (dihydropyrimidinase like 4)
- PPP2R3C (protein phosphatase 2 regulatory subunit B''gamma)
- BAZ1B (bromodomain adjacent to zinc finger domain 1B)
- BCAT2 (branched chain amino acid transaminase 2)
- RHOV (ras homolog family member V)
- ATP6V0E1 (ATPase H+ transporting V0 subunit e1)
- RABEPK (Rab9 effector protein with kelch motifs)
